Organism: Homo sapiens
Source: Enrichr library RummaGEO DrugPerturbations 2025
Set type: genes differentially expressed after treatment with a drug or compound
Resource: https://rummageo.com/

Up-regulated or higher (636):
PCNP, CENPU, ERICH1, POLR2C, EFHD2, TBC1D15, CAMSAP2, EPS15L1, DNTTIP2, PCDHGA5, AGL, PLAT, SCGB3A2, ZMPSTE24, ATAD3A, ZNF438, PSME3IP1, KHSRP, INTS7, CDK16, KLHL21, MPG, NOCT, PLAA, PLAUR,
UBAC1, MPP3, ETS2, NOP2, POC5, ANXA2, RCC2, NAA15, IL31RA, UTP11, UBE3C, MCM7, TPM4, DYRK3, PSME3, POLR3A, CMPK1, MCM4, UTP25, PARP1, SELENOF, DENND2A, CLSTN1, PPP4R1, CDCA8,
UTP23, MICOS10, NF2, TCP1, RPAP2, HAUS6, CNN3, LAS1L, PSMB2, DNA2, XPO1, DRD2, H3-3B, DYNC1LI2, DTL, ECE1, KCTD3, TCOF1, DGAT2, CNKSR2, BAZ1A, RAMACL, FAR2, MAN2A1, CAMK2G,
PRKD2, USP32, RCC1, CAPZB, TOR3A, MYPN, CCT5, BIRC5, DDX56, ARL2BP, ANKRD13C, DCLRE1B, MEAK7, UBE2K, IDH3A, SLC35C1, GTF3C4, DERA, CNOT7, CTSC, RHOBTB2, SOX13, RBM15, HERC4, ATMIN,
CFH, NUDT21, MELTF, SECTM1, FLNA, GOT2, CFAP97, MAP3K20, CHD1, ADAM15, CALU, RER1, IRAK1, EPHA2, SSTR3, BCKDHA, DHX15, STAG2, ASB5, PNO1, FUCA2, SNAI2, CKAP2, LOC102724428, TUBA1C,
ABLIM1, NCBP1, WASF2, TPD52L2, ALOXE3, MIPEP, POLE4, RAP1GDS1, GALNT6, TP53RK, NFX1, TNFRSF10B, PDLIM2, CLINT1, GNL2, ZZZ3, USP1, CNOT1, PLP2, EMP1, VPS37A, AHCTF1, HDGFL3, TAGLN2, DYNLL2,
TNNC1, YARS1, POLR3G, TXNRD1, CCT6A, NIBAN2, TXNL4A, POLR2B, SLC16A1, DHRS2, PSMA1, PKP1, FKBP4, UBA1, UBQLN1, NRGN, BRCA2, ANGPT1, SF3B3, DPYD, ADCY7, ERRFI1, ICMT, CORO1C, ABRAXAS1,
TGFA, SMCHD1, MCC, SF1, DDX4, PHTF1, NR3C1, RAI1, EIF4A3, EXO1, DCK, FAM111B, ATP1A4, MT2A, PHF8, MBTPS1, SPCS3, HCLS1, SORD, CD24, TTPAL, PQBP1, SMTN, SZRD1, UHRF1,
BDP1, MTSS2, ZW10, NAA50, FIP1L1, ARHGEF18, BRCA1, SCOC, RUSC2, CDA, FTSJ1, MDFIC, B4GALNT1, PLEKHM2, ADGRG6, MORF4L2, IGFL2, HBEGF, TMEM171, LMNA, NBPF3, MTRR, CLIP1, PITHD1, ATP2B4,
ERCC6L, PTPN2, TRMT6, PHLPP2, MTCL1, SUGT1, AMBRA1, LRRC38, CENPN, ABHD5, S100A3, IFFO2, DNAJC11, LIN54, NSA2, LNP1, GSR, MEAF6, TNPO1, MICAL3, HSPA9, WBP11, SEC22B, EPS15, DVL1,
SDC4, DNAJB1, BTBD10, TUSC3, GATAD2A, HAS2, RPS6KA4, CEP192, NOTCH1, PIGK, NDC1, CKAP5, HMGN2, MARCO, NOC3L, SH2D1B, RNF103-CHMP3, ZDHHC18, SRMS, FST, SRGN, ANPEP, LOXL2, NEMP1, SUB1,
MBOAT2, PHACTR2, POLR1E, ARPC1A, SMARCA5, SOCS3, HYCC1, HNRNPH3, CDH11, ADRB2, NR3C2, MOSPD1, PUS1, MYH9, TNFAIP3, KIF1B, HSPH1, AP1G1, GJB3, SMC1A, PUM3, AP2B1, NUDC, NADK, FLNB,
ABCE1, NRDC, ANKRD33B, DHX9, SRC, POLR1F, TNFRSF10A, NBPF1, MAD2L1, BCL7B, ITGB3BP, PBK, NAV2, ITSN1, IGFBP3, NOC2L, AK1, IL18, MAP4, CHCT1, COL4A6, PINK1, KIF2C, COX7B2, PRDX5,
RTCB, DPF3, ZWINT, RSL1D1, LTF, DUSP12, NPLOC4, GATA6, PLCZ1, YWHAZ, JUN, CALB1, NMNAT1, SETD7, CXCR4, GNB1, PSMA3, MFN2, PHEX, SSX1, CDC6, SLC4A8, GXYLT1, S100A2, SF3A3,
TFPI2, ELL2, FGFBP1, LRRK1, CCT4, SEPTIN9, IGFBP4, PSMD13, FUBP1, IER2, SELENOT, SCAF4, CTCF, PRDM2, CNTN3, ANO1, SNRPA, GALNT2, LEF1, ADAT1, CBX2, SDC1, ESF1, SMAP2, COPS2,
MTMR9, IQCB1, DLAT, ZNF185, PLS3, RAD54B, LAMB3, CTPS1, TGFBR3, FXYD5, MSN, CDR2L, TBX3, PTBP1, GUSB, PRSS23, NOL8, MTHFD2L, MB21D2, PFDN4, PDE1C, TPX2, PLEK2, BLZF1, GRID1,
ZSCAN1, SRRM1, AXL, GINS4, UFM1, IARS1, SGMS2, STMN1, CAV1, TTLL11, ENAH, BAZ1B, MGME1, C18orf54, EHD1, ARHGAP42, AP1M1, SPATA19, XPO7, RPIA, EIF4H, PSMA7, SRSF10, CCDC178, FOSL1,
MAGEA12, TRIP13, RAB3B, NETO2, PREX1, GARS1, SERTAD2, ELOA, OAZ1, IL7R, APEX2, SSX2IP, RCAN3, MAP4K5, RPE65, MAPKAPK3, KRT75, BMP6, DGKZ, FTSJ3, PIP4K2A, ANXA1, MACIR, ZNF385D, PTGES3,
S100A10, RTN4, KRT7, LPXN, MGLL, SMC5, LRP8, DHX38, WNK1, POLR1B, NBPF14, INTS10, RRS1, GABRA6, DESI2, NASP, ID1, BMS1, PYROXD1, GCLM, ARHGDIA, STK35, DR1, SYNCRIP, TUBA4A,
VDAC2, NOB1, ZNF492, MRPL37, LYN, THOC5, NIPAL1, PALLD, ATG16L1, EXT1, FKBP1A, PRRT4, PFN2, IL6R, S100A11, MAN1A1, ESM1, SRFBP1, SHANK2, CXorf38, SLTM, TRIM25, GMPS, KCNMA1, UBE2C,
UGT8, PPID, PICALM, SURF2, PLPPR5, PABPC4, PLAU, PHTF2, GEMIN4, OR2AE1, DPP9, HOXC5, EXOSC10, YWHAE, SERPINB2, NRIP1, ACTN4, ADAMTS1, RAD23B, GNPNAT1, NUTF2, REEP4, TTC7B, RLIM, DSEL,
INTS13, NRP2, MAP9, SERPINB7, PLEKHG3, CEP85, BMAL2, AK3, QSOX1, PYDC1, MAK16, FERMT1, HMGA2, MMP14, CPA4, DDX60L, GTF2F1, CENPE, ALCAM, TRIM33, ANKRD30A, GPAT3, KRTAP5-1, ITGA3, MPHOSPH10,
SPSB1, SMURF2, YBX1, SH3D19, COTL1, SYTL2, PPP2R1B, SLC9A1, CSDE1, SPTAN1, AOX1, ZRANB2, COL12A1, DIXDC1, IDS, C11orf58, C1orf167, PDPR, ZDHHC7, TRIM58, PIK3AP1, XRCC2, KIAA0586, GTF3A, OTUD4,
HNRNPU, CALM1, MAPRE1, PDHA1, PWP2, ALDH1A3, C1orf116, MLLT11, ARHGEF10, HMGB3, NBPF20, SFPQ, REPS1, PCDH17, SERBP1, DCLK2, DKC1, RBM14-RBM4, ANAPC10, NUP188, LBR, USP36, DFFA, TXLNG, ITGBL1,
NKAPD1, SSR3, CCBE1, KIF2A, DDX19A, SH3GLB1, PCDHB11, PCM1, CSE1L, WDR3, RBM28, EGFR, AK8, CHAMP1, LMNB2, SOX7, IL33R, ARHGAP11A, DPYSL3, SEMA7A, TENT4B, YRDC, YOD1, LIN9, TOMM34,
ANXA3, KARS1, UBXN8, KRT80, BRD7, PTP4A2, YEATS4, EVA1A, TOP2A, NOP14, AMACR

Down-regulated or lower (579):
ABCA2, ABCA3, ABCD4, ABHD4, ACAD8, ACP6, ACSF2, ACSL3, ACSS2, ACTR3C, ADAM17, ADAMTS9, ADCY6, ADD3, ADGRF1, ADGRV1, ADM2, AFAP1, AFAP1L1, AGAP1, AGBL5, AGO2, AGR2, AK4, ALDH3A2,
ALDOC, AMIGO2, ANGPTL4, ANK3, ANKRD36C, ANKRD42, ANKZF1, ANO9, ANTXR2, APBA2, APLP2, APOBEC3C, APOBEC3G, APP, ARAP1, ARHGDIG, ARHGEF17, ARHGEF3, ARID5A, ARL6IP5, ARLN, ARMC9, ARRDC5, ASIC1, ASPH,
ATG9A, ATP8B1, ATP9A, ATXN1, AXIN2, B3GALNT1, B3GALT1, B4GAT1, BAG3, BAG6, BAIAP2L1, BCL11B, BCL6, BEND7, BHLHE40, BHLHE41, BICC1, BMPR2, BNIP3, BNIP3L, BTBD7, C1QTNF1, C1R, C1S, C2CD4C,
C6orf141, C6orf89, CA5B, CABLES1, CACNA1H, CADPS2, CALCOCO1, CAMK2B, CAMK2D, CAPN10, CARD8, CARHSP1, CBX7, CCDC50, CCDC92, CCNG2, CCNJL, CCSAP, CD207, CDC25B, CDC42BPB, CDCA4, CDK14, CDK2AP2, CDK5RAP3,
CDPF1, CERS1, CERS4, CGNL1, CHD6, CHPF, CHRM3, CHURC1, CILK1, CITED4, CLASP1, CLDN1, CLDN3, CLEC4F, CLSTN3, CMTM7, CNOT12, CNTNAP3, CNTNAP3B, COL1A1, COL4A1, COL4A2, COL5A1, COL5A2, COL8A1,
CORO1B, CORO2B, CRABP1, CRABP2, CRIM1, CRIP2, CSPG4, CSRNP3, CTBP1, CTDSP1, CTNND1, CTSF, CTSL, CUTA, CXCL6, CYB5R2, DAG1, DCAF11, DCAF5, DDAH2, DDIT4, DDR1, DDX24, DDX41, DENND3,
DHX32, DIRAS1, DNAH2, DNAJB11, DNMT3A, DPP4, DRAM1, DSCAM, DUSP3, DUSP6, DYNLT3, EDEM1, EFHC2, EFNA3, EGFL7, EIF4A2, ELOVL5, ENOSF1, ENTPD6, EPB41L1, EPHX1, ERC2, ETV4, ETV5, EXD2,
EXOC6, F2R, F2RL1, FADS2, FAM110C, FAM117A, FAM131B, FAM162A, FAM168A, FBH1, FBN2, FBXL17, FCGRT, FEZ2, FJX1, FLOT1, FOXA1, FOXO4, FUZ, FZD2, GABBR1, GATA2, GBA1, GBA2, GBP2,
GGT7, GLYAT, GNL1, GOLPH3L, GPR137C, GPR155, GPRC5C, GRAMD1B, GRK2, GRN, GSN, GTPBP2, GULP1, H1-0, H2AC6, H3C7, HAP1, HDLBP, HEY1, HHEX, HID1, HIPK3, HIVEP2, HLA-A, HOXA13,
HOXB13, HPGD, HPS1, HSD17B12, HSD17B2, ICAM1, ICOSLG, IFI16, IFT172, IFT80, IGF2BP2, IL17RD, IL32, INAVA, INPP5J, IP6K1, IP6K2, IQSEC1, IQSEC2, IRF2BPL, IRS1, ITGA1, ITGA7, ITGAV, ITGB2,
ITGB5, ITPR2, ITPRIPL2, IVD, KAZALD1, KCNC3, KCNF1, KCNJ11, KCNN4, KCTD11, KCTD20, KDM4B, KHNYN, KIAA1671, KLC1, KLHDC2, KLHDC3, KLHL24, KLHL5, KRT8, LAMC1, LAPTM4B, LMNTD2, LOC102724023, LOX,
LPAR6, LPP, LRATD1, LRP10, LRP5, LUC7L3, LZTS2, MAN1A2, MANSC4, MAP3K11, MAP3K15, MAP3K9, MAP4K4, MAPK13, MCTP1, MED28, MFN1, MGAT4B, MGAT5, MIA3, MIDEAS, MIMS2, MINDY3, MISP3, MMP24OS,
MMS19, MOXD1, MRAS, MRC2, MSI2, MTMR4, MTUS1, MUC3B, MUS81, MUSK, MXD4, MXI1, MYCN, MYH10, MYRF, NAALADL2, NADSYN1, NDFIP1, NEBL, NEO1, NFE2L1, NFE2L3, NFKB2, NICN1, NID1,
NIPA1, NLGN2, NLRX1, NOTCH3, NPAS2, NPC1, NPRL2, NPTX1, NR2C1, NR2F1, NR2F2, NRP1, NT5C2, NT5E, NTN4, NUMA1, OGG1, OLFML2B, ONECUT3, OPLAH, OPRL1, OPTN, OS9, OSBP2, OSBPL10,
OTUB2, P3H4, PADI3, PANK3, PARD3B, PBX2, PCDHB13, PCGF2, PCNX1, PDE10A, PDE4A, PDGFB, PDLIM1, PFKFB3, PFKL, PFKP, PGAM4, PHACTR3, PHF1, PI4K2A, PIAS3, PIGS, PLA2G4A, PLA2R1, PLEKHA8,
PLEKHH2, PLIN2, PLIN4, PNKD, PNMA1, PNRC1, POLL, PPARG, PRDM11, PRDM8, PRKCSH, PRKD3, PRPF38B, PRPSAP1, PRRC2A, PSEN1, PTPRA, PTPRK, PTPRU, PXDN, PYGB, PYGL, PYGO2, RAB15, RAB26,
RAB30, RAB5B, RALGAPA2, RAMP1, RASAL1, RBCK1, RBM15B, RBP4, RDH11, RETREG2, RGL2, RIMKLA, RIPPLY3, RNF150, RNF24, ROCK2, ROGDI, SAMD10, SASH1, SAV1, SCD, SCRN2, SEC14L2, SEC23A, SEMA3D,
SEMA3F, SEMA4G, SEPTIN2, SERPINE2, SERPINH1, SETD4, SFTPA2, SGPP1, SGSM3, SH2B1, SH3PXD2A, SIDT1, SIGLEC15, SLC12A2, SLC16A3, SLC26A11, SLC29A2, SLC29A4, SLC2A1, SLC33A2, SLC35A1, SLC35B2, SLC35F2, SLC35F5, SLC37A4,
SLC38A1, SLC39A7, SLC4A3, SLC67A2, SLC75A1, SLC7A11, SLCO4A1, SMAD6, SNORC, SNPH, SNX19, SOCS2, SOD2, SORL1, SORT1, SOX12, SOX9, SPAG4, SPAG9, SPATA20, SPDEF, SPOCK1, SPRY4, SPTSSB, SQSTM1,
SRD5A3, SREBF1, SREBF2, SRSF9, SSH3, SSPN, ST6GALNAC2, STARD4, STAU2, STC2, STING1, STK25, STMN3, STX7, SUZ12, SYT17, SYVN1, TAF6L, TAPBP, TARBP1, TAS2R50, TBC1D17, TBXAS1, TCF7L1, TCF7L2,
TCN1, TEAD2, TENT5C, TFPI, THYN1, TINAGL1, TLCD4, TLE4, TLL1, TM4SF1, TMC6, TMEM129, TMEM132A, TMEM135, TMEM165, TMEM170B, TMEM200C, TMEM223, TMEM41B, TMEM63A, TMEM63B, TMEM86A, TMEM98, TMTC1, TMUB2,
TNFAIP2, TNFRSF21, TNIP1, TOGARAM1, TP53INP1, TP53INP2, TRAM1, TRIM2, TRIM44, TRIM52, TRIQK, TRPC4AP, TSKU, TSPAN3, TSPOAP1, TTC21B, TTC3, TUBGCP6, UBASH3A, UBE2Z, UHRF2, UNC13B, USP19, USP6NL, VAMP1,
VEGFB, VPS26B, WDR26, WDR6, WDR72, WIPF3, WWTR1, XK, YIPF3, YIPF4, YY1, ZBTB1, ZC3H12C, ZFAND3, ZFC3H1, ZFPM2, ZKSCAN8, ZMIZ2, ZNF217, ZNF248, ZNF426, ZNF467, ZNF503, ZNF518B, ZNF664,
ZNF704, ZNF827, ZNF839, ZYX

Gene list: GSE217452 2 V 0 DOCETAXEL HUMAN
Study: GSE217452
